Organism: Homo sapiens
Source: Harmonizome dataset NIBR DRUG-seq U2OS MoA Box Gene Expression Profiles
Set type: drug perturbation
Association: gene-drug perturbation associations by differential expression of gene following drug perturbation
Measurement: gene expression by RNA-seq

Increased expression (20):
HDAC5, ITGB5, RPS5, CRYAB, GUK1, SERF2, TIMP1, ATP6V0B, TGM2, RPL18A, KISS1, PMEPA1, RHOC, PTP4A3, RPL18, XIRP1, ARPC1B, MYL2, PPDPF, ETNK2

Decreased expression (8):
- SDF2L1 (stromal cell derived factor 2 like 1)
- JPT1 (Jupiter microtubule associated homolog 1)
- LRRC37B (leucine rich repeat containing 37B)
- YBX1 (Y-box binding protein 1)
- CYCS (cytochrome c, somatic)
- GOLGA4 (golgin A4)
- UPP1 (uridine phosphorylase 1)
- NFKBIA (NFKB inhibitor alpha)

Set: AD-20-KA75_10uM
Dose=10uM, 1H-1,4-Diazepine, hexahydro-1-((5-iodo-1-naphthalenyl)sulfonyl)-, Myosin Light Chain Kinase (MLCK) Inhibitors targeting MYLK, MYLK2, MYLK3, MYLK4 (Novartis, 4216)
Link: https://pubchem.ncbi.nlm.nih.gov/compound/4216
